Organism: Mus musculus (genes given as human orthologs)
Source: Harmonizome dataset RummaGEO Gene Perturbation Signatures
Set type: gene perturbation
Association: gene-gene perturbation associations by differential expression of genes across RNA-seq samples from NCBI GEO
Measurement: gene expression by RNA-seq

Increased expression (300):
SLC2A5, BAG5, SERPINA12, DIS3L2, PDXDC1, NR2C2, LRIG3, SYNJ2, HAO1, TREH, INTS15, BEND7, KANSL3, OMD, NCDN, PPP1R9A, NEDD4, SFMBT1, LRRC45, PER3, ERBIN, FITM1, MCL1, RNASEH2A, TDO2,
NCAM2, EXPH5, ATP1A1, FBXO34, ELOVL3, PIM1, NKRF, APEX2, HOOK2, FAABTP, PTPN3, IL17RA, ULK1, DBR1, IRF2, SCARA5, C8A, FMN2, SCYL3, SCAMP1, MINDY3, URI1, COL27A1, COA5, NKX2-3,
AKAP13, ARHGAP42, GAREM1, SLTM, KCP, TTC23, HHIPL1, TNFRSF19, HERC4, EXTL3, PLEKHG3, PKP4, TTBK2, TTC39C, CADPS2, ZC3H8, ABCG2, DPY19L3, WDFY1, MMP15, DMAC1, ATN1, MCM10, CDK8, ZFYVE9,
DDX20, DKK4, CHD7, STK35, TTC7B, ARL6IP1, ZMYND11, DDB1, ATG16L2, PSMA4, ABCB10, TIMM10, CSRNP1, TMEM131, CELF1, IRF2BPL, KLHL2, TUSC2, CUX1, PHOSPHO2, CREBL2, TNPO1, C6, SMAD4, ZNRF1,
FGFR1, SERTAD4, NUP50, BOD1L1, APBA2, ACOX3, EPB41L5, TULP4, P2RY2, TAX1BP1, HAPSTR1, COL5A3, CIART, MYO10, AADAT, VPS4A, TRIM10, RC3H1, SCP2, CUL3, IL12RB1, HOPX, USP10, PARD3B, IGF2R,
DCAF8, EPOP, EPB41L4B, HECA, ZC3H7B, SLC35E3, SCAF11, SOCS7, SERTAD2, XIAP, NARF, MAT2A, MECP2, PPP6R3, PI4KB, NUDT7, HNMT, CYP2U1, FBXO9, SLC41A1, TRIM3, ATP6V1C1, OCIAD2, PSIP1, PITX3,
SEMA6B, PPTC7, IL1RAP, MARCHF8, F2R, PRRC2B, BCAS3, ECHDC2, SLC15A5, CASTOR2, NAA60, RB1CC1, SERPINE2, VPS13C, UTP14A, CLMN, UVRAG, ZCCHC14, ATP11B, SOX13, SKAP2, RRP9, NALF2, GBE1, SENP6,
CYP7B1, FARP2, USP2, CBFA2T2, MGRN1, FBXO47, YY1, DBP, GYS2, SLC38A3, SYNE2, ATXN3, LRIG1, WFDC12, CHPT1, DEPTOR, SOCS4, MFN1, WASHC2C, MB21D2, PLEC, MTMR10, FLNB, NHLRC3, RSF1,
GALNT4, GADD45A, ATG14, KLHDC7A, ZBTB33, PPP1R15A, OXR1, PRPSAP1, TMEFF2, SDR9C7, CAST, CAPN8, MTSS1, POLB, TOPORS, LAMA3, GNAI1, TPMT, LACTB, BRIP1, RARRES1, NUCKS1, TMEM243, KLHL27, SLC35D1,
ENPP3, NRBP2, SOS1, PARD3, RERE, VMA12, WEE1, RBM33, GRM8, ZBTB14, AK4, RASSF3, ASNS, MEPCE, HCRTR2, RCBTB2, ANKS4B, CLDN18, DPY19L1, IFT27, PCGF3, NR1D2, TLE3, TMED6, INSR,
PPP1R14A, KALRN, ALAS2, SMARCA2, PLCB1, WWTR1, HLF, NOP9, ERI1, UBE2G1, RNF19B, FHIP2A, MYH10, PLEKHB1, CIAPIN1, VPS33A, ALKBH5, COBLL1, TEF, SSTR2, ZCCHC24, MEGF8, TIMM9, PELI2, TRIB1,
ADGRV1, PHYH, PPP1R3E, C8B, NLN, SUSD4, PRR3, GEMIN4, RXRA, MYO6, BNIP3L, NOX4, ARSA, PCGF5, TSLIG1, CCDC86, EIF4G3, TIAM2, PLEKHA5, UNC13B, MEIG1, TRIP4, RIPK2, RAB3GAP1, BRPF3

Decreased expression (276):
A1BG, AASDH, ABCB11, ABCD2, ABHD2, ABLIM1, ABTB2, ACAP1, ACSL3, ACSS3, AFM, AGBL3, AGT, ALG14, ALOX15B, AMH, ANGPT1, APH1B, ARHGEF19, ARL14, ASAP2, ATP2B2, ATP6V0D2, AVPR1A, BCHE,
BCOR, BMAL1, BTG1, C6orf118, C8orf88, CA2, CAMKK2, CAPRIN1, CASQ1, CBR1, CCDC66, CCND1, CD1D, CD36, CD3E, CD3G, CDCP1, CDH23, CDKN1A, CDX4, CEPT1, CGN, CHIC1, CHKA, CHMP4C,
CLDN1, CLIC3, CLK1, CLPX, CMPK2, CPOX, CRIP2, CRLS1, CROT, CTSC, CTSW, CUX2, CXCL9, CYP17A1, CYP4X1, DAPK1, DCAF6, DCDC2, DDHD1, DENND2B, DGLUCY, DIPK2B, DNAJC24, DNMT3B, DPYS,
DRAM2, DTX4, EIF2S3, ELOVL5, ENPP1, ESR1, ESRRG, ETNPPL, EVC, FAM117A, FANCC, FAXDC2, FBXW10, FLVCR2, FMO1, FMO2, FMO3, FOXN1, FRK, FUNDC1, FUT8, GDF2, GFI1, GGCT, GIMAP8,
GLDC, GLIPR2, GPRASP3, GPX5, GREB1L, GYPC, HACL1, HAO2, HDHD3, HPGD, HYCC1, IGFBPL1, IL2RB, IL4R, INSIG2, ITGA6, KIAA0319, KIF4A, KIFAP3, KLHDC7B, KLHL13, KNSTRN, LASP1, LCK, LECT2,
LEPROTL1, LGALSL, LIPA, LNX2, LONRF3, LOXL4, LRATD2, LRFN3, LRFN4, LRRC8E, LRRCC1, LTB, LYSMD2, MAOB, MBL2, MCM5, MCM6, MCU, MGST3, MMD2, MME, MMP14, MPC1, MPC2, MPZL1,
MREG, MSMP, MTHFR, MYO1D, NBDY, NCALD, NDRG1, NECTIN1, NIBAN3, NID2, NIPAL1, NKX6-1, NOSTRIN, NOTUM, NPAS2, NQO1, NR1I3, NT5E, OVCA2, P2RY4, PAPSS2, PARP9, PAXX, PCDHGA11, PCP4L1,
PCSK5, PCTP, PDK4, PERP, PIP4K2B, PLA1A, PLGRKT, PLSCR2, PNKD, PNPLA3, PON1, PPARD, PPP1R42, PRDM9, PRELID2, PRKCA, PRLR, PROM1, PRPF40B, PRRT1, PTGDS, PTP4A3, PTPA, PTPN9, RFK,
RNF125, RNF141, RNF144A, RNF149, RSPH4A, RTN4, RTN4RL1, RXRG, S100A10, SALL1, SELENOI, SEPTIN6, SEPTIN7, SERPINA6, SGPP2, SGSM1, SHANK2, SHFL, SLC16A1, SLC16A11, SLC16A5, SLC16A6, SLC16A7, SLC17A4, SLC1A4,
SLC25A27, SLC30A10, SLC34A2, SLC39A8, SLC45A3, SLC4A4, SMAGP, SMIM33, SPAAR, SRGAP3, ST3GAL6, STAMBPL1, STX1B, SULF2, SULT1A1, SYBU, SYTL5, TAFA2, TCEAL8, TCF24, TCIM, TCN2, TCTA, TEKT5, TENM3,
TEX9, TFCP2, THY1, TM6SF2, TMEM181, TMEM98, TMPRSS2, TPM2, TRIM68, TRIM69, TRPM6, TTPA, TUBB2A, TXNDC9, VBP1, VLDLR, VNN1, VTCN1, WDR89, YPEL2, ZDHHC13, ZDHHC22, ZG16, ZNF385A, ZPBP,
ZSWIM9

Gene list: GSE160373_5_v_4_pparg_mouse
gavaged 0.5% cmc 28 days [wt strain c57bl/6 liver sex male wild type agent 0.5percent vs gavaged 0.5% cmc 90 days [ko strain c57bl/6 liver sex male macrophage specific pparg knockout agent 0.5percent (RummaGEO, )
Study: GSE160373
Link: https://rummageo.com/term-search?q=GSE160373
